# ALMS1

Organism: Homo sapiens
Source: Harmonizome dataset CM4AI KOLF21J CRISPRi Gene Perturbation Atlas
Set type: gene perturbation
Association: gene-gene perturbation associations by differential expression of gene A following perturbation of gene B
Measurement: gene expression by RNA-seq

Alstrom syndrome protein 1. This gene encodes a protein containing a large tandem-repeat domain as well as additional low complexity regions. The encoded protein functions in microtubule organization, particularly in the formation and maintanance of cilia. Mutations in this gene cause Alstrom syndrome. There is a pseudogene for this gene located adjacent in the same region of chromosome 2. Alternative splice variants have been described but their full length nature has not been determined. [provided by RefSeq, Apr 2014] (NCBI Entrez Gene Database, 7840)

Increased expression (246):
NR1H4, TAS2R8, MFAP5, RFPL2, ADAMTSL5, PTGER4, ZSCAN22, UMODL1, CD69, LACTBL1, GNRHR, KMT2A, GDNF, SIGLEC9, ZNF492, SCGN, OR52H1, SERPINA12, CYP2E1, HGD, TM4SF1, PDZD9, LRRC56, PAX5, PTK6,
YIF1B, PSTPIP1, IL17B, RAB7B, DNAH8, TAS2R46, TTC36, GABRG1, DMRTC1, PIK3R6, CD8B, PSD2, ANXA2R, HAS1, CORO6, RASSF6, MYO1A, CPLX4, MYL3, HIC1, HES2, EMCN, LEP, BTBD19, CD8A,
LILRA6, ACKR5, SPRR2F, FMO2, MLN, PDC, APOBEC3H, COL3A1, TMEM40, MYPN, PARVG, KL, MYH8, PNLIPRP2, YIPF7, SPMIP1, CIMAP1D, EZHIP, CHCT1, TBXT, SPATS1, CES4A, PTH1R, GBP6, UNC93A,
RNF183, DLK2, CBLN3, CYP2F1, NXPE2, ZBTB16, LOC390937, TBX21, NRN1, PIGZ, FER1L6, GPR75, CACNA1S, HAPLN1, MYH13, PMP22, OR10AG1, FRK, FMR1NB, ALG10B, BARX2, CELA2A, GLIPR1L2, SLC12A3, PDE1B,
FAM90A26, ASAH2, EHF, MAMLD1, POU2AF1, FIBIN, TBXA2R, ENTPD2, DRD2, BAHCC1, OR2L3, ALOXE3, SERPINA5, CLEC4D, CDH10, PCDHGA4, BTNL9, AQP4, HSPA1L, GET4, KLF1, GOLGA6B, PLET1, NPFFR1, CPA2,
VWA3B, VWA7, QRFP, CLEC1A, FAIM2, SPTA1, GPR149, PLA2G2C, C10orf105, EOMES, MB, GOLGA8M, TMPPE, SLC38A3, GTF2A1L, MLIP, KLK5, KLK3, MAP3K19, FSHR, PTPN22, FGR, ARL13A, CRYBA1, GOLGA8T,
LCNL1, MRLN, DMBT1, FCN3, GNG8, NIM1K, CLC, CMTM2, OR3A3, BRDT, FBXO39, PRF1, KCNK7, CALML6, KCNK9, LAMP3, CYP2C19, GPBAR1, AMER2, MAEL, NPAS4, DES, AGR2, IQSEC3, PRPH2,
C13orf42, GSR, VARS2, IP6K2, G3BP1, GNL3L, TRMT9B, RARG, PIGP, RNFT2, SLC35F3, SLC35B4, B3GNT9, TPTE, SLC6A3, TBC1D5, R3HDM2, MSRB1, PRAF2, SP4, TIMM23, SPP1, CACNA2D3, SCRN3, PIP5K1A,
RPLP2, POLR1B, NWD1, UQCRB, CFAP126, EDN3, SF3B2, SLC10A3, ATXN7L3B, SDHB, GBA2, IAPP, UNC45A, ARGLU1, PLA2G3, FBXO34, ALDH7A1, CACNA2D4, ECEL1, AGO2, DLEC1, STAM2, SLC5A9, TOB2, PLD6,
GRIA1, MPPED2, PPP1R14A, PLEKHG4, TSLIG2, HAS3, PNN, KLHL17, RBBP6, NRIP2, KCNIP3, ST6GALNAC5, ZNF782, GAPDH, ALDH1B1, TEDC2, UBL3, KIF7, TBK1, LRFN2, RGS2

Decreased expression (109):
- SPMIP3 (sperm microtubule inner protein 3)
- TNFSF13B (TNF superfamily member 13b)
- PCDHA3 (protocadherin alpha 3)
- MICAL2 (microtubule associated monooxygenase, calponin and LIM domain containing 2)
- HLF (HLF transcription factor, PAR bZIP family member)
- ISM1 (isthmin 1)
- PIH1D2 (PIH1 domain containing 2)
- SLC4A9 (solute carrier family 4 member 9)
- VSTM2B (V-set and transmembrane domain containing 2B)
- LRCH1 (leucine rich repeats and calponin homology domain containing 1)
- CD300A (CD300a molecule)
- ZNF471 (zinc finger protein 471)
- SLCO1B1 (solute carrier organic anion transporter family member 1B1)
- MMP26 (matrix metallopeptidase 26)
- SPHK1 (sphingosine kinase 1)
- CA4 (carbonic anhydrase 4)
- RSPH10B (radial spoke head 10 homolog B)
- ERVFRD-1 (endogenous retrovirus group FRD member 1, envelope)
- FNDC11 (fibronectin type III domain containing 11)
- CBLIF (cobalamin binding intrinsic factor)
- ST6GALNAC2 (ST6 N-acetylgalactosaminide alpha-2,6-sialyltransferase 2)
- CHCHD3 (coiled-coil-helix-coiled-coil-helix domain containing 3)
- TMPRSS4 (transmembrane serine protease 4)
- IGSF23 (immunoglobulin superfamily member 23)
- RASD1 (ras related dexamethasone induced 1)
- GPR82 (G protein-coupled receptor 82)
- NLRP1 (NLR family pyrin domain containing 1)
- ALMS1 (ALMS1 centrosome and basal body associated protein)
- FOSL2 (FOS like 2, AP-1 transcription factor subunit)
- CD70 (CD70 molecule)
- FAM78A (family with sequence similarity 78 member A)
- AXDND1 (axonemal dynein light chain domain containing 1)
- C1QTNF7 (C1q and TNF related 7)
- SLC31A2 (solute carrier family 31 member 2)
- AGFG2 (ArfGAP with FG repeats 2)
- SH3BP5L (SH3 binding domain protein 5 like)
- SELENBP1 (selenium binding protein 1)
- SMOC2 (SPARC related modular calcium binding 2)
- SLC9A7 (solute carrier family 9 member A7)
- TADA2B (transcriptional adaptor 2B)
- EPHA1 (EPH receptor A1)
- NINJ1 (ninjurin 1)
- ADH4 (alcohol dehydrogenase 4 (class II), pi polypeptide)
- GLI2 (GLI family zinc finger 2)
- SMURF2 (SMAD specific E3 ubiquitin protein ligase 2)
- MYH2 (myosin heavy chain 2)
- PTPN4 (protein tyrosine phosphatase non-receptor type 4)
- C16orf86 (chromosome 16 open reading frame 86)
- FES (FES proto-oncogene, tyrosine kinase)
- INTS3 (integrator complex subunit 3)
- NUMB (NUMB endocytic adaptor protein)
- KBTBD4 (kelch repeat and BTB domain containing 4)
- MATN4 (matrilin 4)
- PLA2G12A (phospholipase A2 group XIIA)
- NRBP2 (nuclear receptor binding protein 2)
- AKR1E2 (aldo-keto reductase family 1 member E2)
- ALDH4A1 (aldehyde dehydrogenase 4 family member A1)
- INSC (INSC spindle orientation adaptor protein)
- GRAMD1C (GRAM domain containing 1C)
- ETS1 (ETS proto-oncogene 1, transcription factor)
- SGK1 (serum/glucocorticoid regulated kinase 1)
- CHST9 (carbohydrate sulfotransferase 9)
- POU6F1 (POU class 6 homeobox 1)
- CTDSPL (CTD small phosphatase like)
- TNNI3K (TNNI3 interacting kinase)
- LMO2 (LIM domain only 2)
- ZNF233 (zinc finger protein 233)
- SHROOM1 (shroom family member 1)
- CCNB1IP1 (cyclin B1 interacting protein 1)
- SLC25A11 (solute carrier family 25 member 11)
- ALDH1L2 (aldehyde dehydrogenase 1 family member L2)
- MSS51 (MSS51 mitochondrial translational activator)
- INSIG2 (insulin induced gene 2)
- TNNC1 (troponin C1, slow skeletal and cardiac type)
- GOLGB1 (golgin B1)
- SLC14A2 (solute carrier family 14 member 2)
- SLC15A3 (solute carrier family 15 member 3)
- PTGES3 (prostaglandin E synthase 3)
- GALNT7 (polypeptide N-acetylgalactosaminyltransferase 7)
- KRI1 (KRI1 homolog)
- COLEC11 (collectin subfamily member 11)
- WAPL (WAPL cohesin release factor)
- SRSF6 (serine and arginine rich splicing factor 6)
- ZFP91 (ZFP91 zinc finger protein, atypical E3 ubiquitin ligase)
- PCDHA4 (protocadherin alpha 4)
- YJEFN3 (YjeF N-terminal domain containing 3)
- KLHDC3 (kelch domain containing 3)
- PREX1 (phosphatidylinositol-3,4,5-trisphosphate dependent Rac exchange factor 1)
- REEP6 (receptor accessory protein 6)
- DCLK3 (doublecortin like kinase 3)
- IL6ST-DT (IL6ST divergent transcript)
- CFAP70 (cilia and flagella associated protein 70)
- EMILIN3 (elastin microfibril interfacer 3)
- DNAJB12 (DnaJ heat shock protein family (Hsp40) member B12)
- ZNF254 (zinc finger protein 254)
- MAPK1 (mitogen-activated protein kinase 1)
- MED25 (mediator complex subunit 25)
- COL4A2 (collagen type IV alpha 2 chain)
- GCDH (glutaryl-CoA dehydrogenase)
- ADAMTSL4 (ADAMTS like 4)
- FBXW11 (F-box and WD repeat domain containing 11)
- MYL12B (myosin light chain 12B)
- CHSY1 (chondroitin sulfate synthase 1)
- PCSK2 (proprotein convertase subtilisin/kexin type 2)
- GPSM1 (G protein signaling modulator 1)
- ALKBH1 (alkB homolog 1, histone H2A dioxygenase)
- IPO7 (importin 7)
- GTF2H3 (general transcription factor IIH subunit 3)
- PSMA4 (proteasome 20S subunit alpha 4)
